# ADRBK1 knockdown 96h HA1E

Organism: Homo sapiens
Source: Enrichr library L1000 Kinase and GPCR Perturbations
Set type: genes differentially expressed after knockdown, knockout, mutation or overexpression of the named gene
Resource: https://clue.io/

Up-regulated or higher (300):
ABCC10, ACOXL, ACSL4, ADAM29, ADAM30, ADCYAP1R1, ADGRV1, AGGF1, AGK, AIDA, ALOX5, ANKMY1, ARFGAP3, ARHGAP35, ATP8A1, ATXN7L3B, B3GALT5, B9D1, BCAN, BRAF, BZW2, C10orf95, C1GALT1C1, C1QA, C8ORF60,
CAMK1D, CAPN11, CASP2, CATSPERG, CDADC1, CDH19, CDON, CDS1, CEMP1, CFAP44, CHRNA10, CHRND, CNOT4, CRISP1, CRISPLD2, CRP, CRYBG2, CS, CSGALNACT2, CSNK1D, CSNK2A2, CSPG4, CSTA, CTNND2, CYB5A,
CYP4F8, CYRIB, CYSLTR1, DBP, DHX34, DKFZP434C153, DNAJC3, DRD2, DTWD1, DTX2, DUOX1, DUS4L, EBF2, EEA1, EEF1D, EHD4, EIF3A, ELOC, EMX1, EPPIN, ERI3, ERMAP, ERN1, EZR, FAM120C,
FAM149B1, FAM215A, FANCE, FCHO1, FERRY3, FGF20, FLJ13224, FLT1, FMO5, FOS, FRMD4B, FTH1P5, FUBP3, GABRA4, GABRG2, GEMIN6, GLRB, GNB1L, GNRH1, GPATCH2, GPR27, GPR4, GPR45, GREM2, GUK1,
H6PD, HAP1, HCG4B, HDGFL3, HECTD4, HEMK2, HIF3A, HLA-DQA1, HLA-E, HMGA2, HOXA2, HUNK, ID2B, IFNA2, IL12B, IL9R, INSL6, ITIH3, KCND1, KCNK13, KDSR, KIF16B, KLHL9, KRT12, LCP1,
LGMN, LHCGR, LINC00652, LLPH, LOC100128640, LOC100131298, LOC100287387, LPCAT3, LPCAT4, LRRTM4, LY6G5C, LYRM9, MAGEB4, MAGIX, MAPK4, MCAT, MDN1, ME2, MECP2, MED14, MGA, MIR600HG, MKRN7P, MRPL2, MTAP,
MTFR1, MUM1, NAA40, NBR2, NCOA3, NCR2, NEU2, NFATC4, NKRF, NOL10, NOS2, NR2C2, NR5A1, NTF3, NUP205, NUP62CL, NYX, OR10J1, OR12D3, OR2B6, P2RY10, PARK7, PAX3, PDHA2, PGLYRP4,
PI4K2A, PI4KA, PIBF1, PKN2, PLCE1, PMPCB, POLD4, POLR1C, PPEF2, PPP3R1, PRICKLE3, PRKAB2, PRKAG2, PRKG1, PRMT2, PROC, PSG6, PTEN, PTENP1, PTGES, PTGS2, PTPN12, PURG, QTMAN, RAB40AL,
RAB6A, RAD21L1, RAD51D, RAG1, RALGDS, RAP1B, RCVRN, RGS7, RHEB, RHPN1-AS1, RRP12, RRP7A, S100A12, SCRN3, SEC63, SEMA3B, SERPINC1, SERPINI2, SH3BP5, SLC17A2, SLC1A4, SLC25A23, SLC25A30, SLC48A1, SLC6A11,
SLC6A3, SMU1, SNAP29, SNHG20, SNHG3, SNX29, SNX6, SPAG11B, SPAM1, SPATA1, SPATA31F2P, SPATA6L, SPTSSA, SREK1IP1, SRI, ST3GAL6, STAMBPL1, STAT5B, SYCP1, TACR3, TAF4B, TAF6L, TARBP1, TAS2R8, TBC1D22B,
TBR1, TCFL5, TEAD4, TELO2, TF, TFDP3, THPO, THRA, TIE1, TIPRL, TM6SF1, TMCO6, TMEM231, TNFRSF14, TNFRSF9, TNFSF11, TP53AIP1, TP63, TRAF3, TRAM1, TRIP11, TRMT2A, TRPC3, TSFM, TSKS,
TUSC2, UGT2B4, URB1, USP36, VN1R1, VPS37A, VPS53, VPS54, WASL, WDR91, WNT8B, WRNIP1, YIPF4, ZFP2, ZKSCAN5, ZNF174, ZNF395, ZNF471, ZNF536, ZNF654, ZNF665, ZNF695, ZNF702P, ZNF780B, ZPR1P1

Down-regulated or lower (300):
COX10, ZDHHC7, EPB41, CYB561, CORO7, F2RL3, ACTN2, IPPK, WDR59, ASAH1, ARAF, SLC22A17, SERP1, HUWE1, DHX40, FLRT3, SH2B1, PAGR1, RPL7A, PCNX4, PI4KB, SEMA4F, POLR2C, ANXA2P3, SETD1A,
TP53BP1, PAPOLA, DVL3, PPFIA2, PYCR1, TBC1D17, USH1C, ETFA, TXNDC15, PRKAR1B, EMC1, TRIP12, RARRES2, ARHGAP1, PVT1, MED16, RBP3, ZNF358, TAAR3P, PKDREJ, KLK12, EDC4, STXBP2, ADGRG6, RNF185,
POMT1, ELOVL1, DKFZP434A062, STIL, LSM14B, ACSM3, HTR7P1, PPP4R3A, TNFAIP3, MED31, NME1, ST6GAL1, NPFFR1, PRX, TEX13B, OR7A17, ITFG1, SPRR2C, MICU1, HSD3B1, PRPS1L1, LFNG, RAB36, BIN3, POU2F1,
CRYBA1, HTR6, LRFN4, RAB11FIP3, KLHL25, CACNA1H, ACTL6A, SLC39A2, TSPAN9, SLC37A4, SSX3, ERBB3, SPP2, CDC25B, BMI1, PISD, FAM153A, CHMP1A, KHDRBS1, AQP6, ANXA7, SAFB, AMELY, CHD8, KAT6B,
CD180, SEMA6C, MFSD1, HAND2, CYLC1, OR5I1, SLC39A1, ZBTB7B, SLC13A2, ATG13, POLDIP3, RPRD2, ZC3H7A, VPS45, CTCF, COA7, RFC2, GMEB1, ALG3, SLC22A13, FASTKD4, PQBP1, COG4, BIN3-IT1, GFM1,
TBC1D1, GPR31, GEMIN2, LBR, SCN5A, FXR2, PPP2R2A, HIRIP3, RPS4X, IFT122, ZNF335, INPP5J, ATG2B, CSF3R, PTGER1, RHBDD3, TBC1D19, RPS6KB1, TIMP1, RENBP, IL4, ADAMTS9, ASAP3, CSF2, CRTC1,
MOGAT2, RAB7A, KRT36, SMARCB1, HOMER2, FZR1, HLA-DMB, SYMPK, ZZEF1, KLF17P1, GPAA1, FRAS1, OR2F2, ZKSCAN7, TEDAR, KPLCE, CTDSP1, RPS10, KIF15, MTNR1A, NOC4L, ADCY10, SLC38A1, PELP1, OR10H2,
GRIN2B, TIMM9, NRDC, MIER2, PARP2, GGA2, NPPC, KSR1, SMO, HRH3, ULBP1, CMA1, RCHY1, MIA3, HFE, LMNA, NOS3, OXSR1, PFKFB4, DYNC1LI1, ARAP1, LOC100129648, GCGR, TIA1, ASIC4,
YBX3, WRAP53, RPL32, CDR2L, PTPN13, GPS2, LOC730227, CLN6, PPIH, NAALADL1, LRIF1, FGF23, SOCS7, TSR2, RASL10A, FAM13A, ARL2, SCUBE3, ZNF133, HAL, MOS, CTNNA3, DNAJC22, SSX7, NOX3,
KCNQ2, APOBEC1, HS3ST2, COL18A1, MSL3, PHLDB1, NR1I3, SARDH, NPAP1, PCYT1A, KCNJ13, EXOC3, ABCB9, SGSM2, BACH2, NKTR, TPT1, YEATS2, LRRFIP2, SYNGR3, KCNA10, GNRH2, PADI1, MC1R, SAP18,
ATP9B, SLC35F2, RCC1L, NPBWR2, GLT8D1, PCNX2, MYG1, HSD17B3, CCDC9, SLC35B1, KIR2DL2, NCOA2, TRMT5, CRY2, COMMD9, AKAP6, MED4, STUB1, LINC01963, CELSR3, BIRC5, SYT13, PTPN2, CNNM1, ZNF280A,
NEDD4L, SCGB1D2, FOLH1B, YAP1, NR3C1, ZWINT, TSSK2, ASL, RNF5, VENTXP1, XPNPEP1, FOLH1, ANAPC1, TNK1, SDC1, HERC3, ABHD11, HNF1B, GIPC1, FBL, KRT35, NPHS1, ARNT, GDF5, SERPINA10
